Gene list: Nonoxynol-9
Species: Homo sapiens
Database: Enrichr library LINCS L1000 Chem Pert Consensus Sigs
Set type: genes differentially expressed after treatment with a drug or compound
Resource: https://maayanlab.cloud/sigcom-lincs/#/Download

Up-regulated or higher (234):
WIPI1, SEMA4A, DNAJC1, ZHX2, CEACAM5, AGTR1, CYP1B1, RAD23B, C5AR1, PON2, SLC22A17, LPAR1, INHBA, ABCA2, CCPG1, TFF1, SERPINE1, WDR45, MMP14, BLVRB, ASNS, ECPAS, AQP9, IKZF1, RNF130,
TNNT1, ANXA6, PRUNE2, PPARG, GFPT1, STC2, SHB, DKK3, BHLHE41, THBS2, ARHGEF2, PENK, PHGDH, TPP1, IFITM3, BCL2L2, AP2B1, ECM1, STXBP2, MBOAT7, HSPA6, SLC2A3, S100A12, TMED7, MLPH,
FBN2, CEACAM6, SERPINH1, TGIF1, TES, TNFAIP6, ALOX5AP, GAS6, ATP2C2, KRT23, HSPA13, MDK, ATF6, SQSTM1, NOL3, GRB10, IFITM2, PYCR1, CCL4, LARP6, RPS6KA2, AREG, ANP32B, DPH5, TUBB6,
PSAT1, LTF, OSBPL1A, GRIA2, TPBG, LOX, BABAM2, SYT1, RGS4, MKNK2, ITGAM, DDIT3, MEIS2, CBS, GTF2IRD1, HAX1, S100A14, EIF4EBP1, NR4A2, SLC67A1, WBP2, NMRK1, FKBP10, PER1, MS4A3,
MRPS16, S100P, SLC7A1, MINDY1, FTH1, HERPUD1, SERPINB1, TKT, IRS2, TFF3, MB, COX7A2L, GPM6B, TIMM9, PXDN, ZFAND1, DDIT4, TXNRD1, CCNB1IP1, HMOX1, EYA1, PLAT, SUPT3H, CRISP3, CXCL8,
PTX3, GJA1, SLC3A2, SLC1A5, NEBL, PPIB, HBEGF, MUC16, PRR7, LGALS4, IVNS1ABP, CDK18, CYP4B1, THBS3, MAGED2, SHMT2, HILPDA, NPC1, NUCB2, PCK2, LCN2, CTH, FKBP11, MTHFD2, XBP1,
GLUL, MTMR11, HCK, KRT14, MXRA7, CLIC4, CEBPG, GDF15, GAREM1, TSC22D3, SLC7A11, KDELR3, KYAT3, CDKN2A, TRIB3, LGALS1, SPINK4, EIF3H, ANG, DYRK3, ATF4, ADIRF, COL16A1, CLDN3, HAUS4,
KIAA0753, CHAC1, ADGRL2, PCCB, FHL2, BASP1, NUPR1, MYO6, AVEN, VEGFA, OLFM4, SLC39A8, XPOT, HAS2, GAB2, SCD, SERPINE2, RNF167, STEAP1, TNFSF13, FCER1G, THBS1, FPR1, TWIST1, IFRD1,
MSMO1, ASS1, FOSL2, PLEKHB1, PLPP2, IMPDH2, G0S2, NKG7, ANK2, GTPBP2, SCUBE2, SLC7A5, GPX2, CXCL3, VPREB1, LHPP, CFB, DACH1, IFITM1, RCN1, ATP1A2, CRABP2, TRIP6, TCN1, PFKFB3,
VAT1, MME, MSLN, MID1IP1, APOLD1, DNAJC12, P4HA1, ZNF165, BEX1

Down-regulated or lower (246):
ABHD3, ACAD8, ADARB1, ADRM1, AHSG, ALB, ALDH1A1, APLP2, APOA2, APOB, APOH, ARHGAP17, ARHGDIB, ARHGEF3, ARID4B, ARL6IP1, ASF1B, ASRGL1, ATAD2, ATP10D, ATP5MG, ATP5PF, ATP6V0E2, ATP6V1A, BAD,
BTBD3, C1S, C7, CADM1, CALD1, CASP2, CAV2, CAVIN1, CBX1, CCDC86, CCL19, CCL21, CCND3, CCR7, CD1E, CD2AP, CD52, CD69, CDC25A, CENPX, CHERP, CILP, CITED2, CLCA2, CLEC2B,
CLP1, CLTB, CLU, COL15A1, COL18A1, COL4A5, COMMD8, COQ8A, COX16, CRK, CROT, CTR9, CTSZ, CXCL13, CXCL14, CXCL9, CYCS, CYP26B1, DBI, DEGS1, DIO1, DIO2, DLD, DMD, DTL,
E2F8, EAF2, EED, EFR3A, EZH2, F2R, F2RL1, FABP5, FAM111A, FAM3C, FASTKD3, FASTKD5, FBXO11, FBXO3, FCER1A, FEN1, FGFR3, FGFR4, FHL1, FUCA1, GALNT2, GATA2, GCH1, GDE1, GIMAP6,
GINS2, GPER1, GPX3, GSTM3, GTF2A2, GTSE1, HACD2, HHEX, HMG20B, HOPX, HOXB6, HOXB7, HOXC6, HS3ST1, HSPA1A, HSPA8, IARS2, ID1, ID3, IER2, IFT25, IGSF3, ITGAE, JUNB, KCNJ16,
KIF20A, KIT, KLHL21, KMO, KRT10, LAP3, LBH, LCK, LMO2, LUC7L3, MAEA, MAFB, MAGEA12, MAGEA3, MAGEA6, MBD2, MCM10, MCM5, MED17, MFHAS1, MGP, MOB4, MSANTD2, MTCL1, MXRA5,
MYBL2, MYCBP, MYD88, NCAPD3, NDUFS3, NEK2, NLRP2, NOSIP, NR2F2, NXF1, OLFM1, OPN3, PERP, PHTF2, PID1, PIN1, PIP4K2C, PLA2G15, PLAC8, PLS3, POLE2, PRKCQ, PROM1, PSMB3, PSMC2,
PTDSS1, PTS, PUDP, RADX, RAE1, RALY, RFC3, RFC5, RRM2, S100A7, SAC3D1, SDC2, SELENOP, SERPINB9, SERPIND1, SERPING1, SFPQ, SGK1, SHROOM2, SKP1, SLC26A3, SLC7A6, SNRK, SNRNP25, SNRPD2,
SNX11, SNX4, SOSTDC1, SPARCL1, SPINK2, SPRR1B, SRC, SRI, STAP1, STAT1, STK17A, STK32B, STMN1, SUMO3, SUV39H1, SYNGR2, TACC3, TAF4, TBC1D4, TBC1D9B, TENM1, TGM2, TIMM8B, TKTL1, TMEM14A,
TMEM70, TMPO, TNFAIP1, TNFSF10, TOB1, TOX3, TRAPPC3, TRAPPC4, TUBA4A, TUBB4B, UBE2N, UBL5, UBR7, UCP2, UFD1, VAMP1, WDR1, ZBTB18, ZDHHC6, ZNF124, ZNF512B
